Experiment: FOXA1 OE HUMAN GSE49153 CREEDSID GENE 3051 UP
Species: Homo sapiens
Database: ChEA3 benchmark signatures
Content: genes that go up after a single transcription factor is knocked out, knocked down or overexpressed (GEO study)

Genes (290):
TRMT6, EIF3J, KANK2, ADIG, MIR106A, ACTR3, SLC33A1, LDB2, RNASE3, TGFB3, SBDS, LGI2, LYPD4, PRSS2, GRHL2, ESRRA, NKTR, SERPINB12, UBAP2L, BIRC8, MIR514A2, TSPYL1, RAP2A, OR6C3, CHAD,
HSPA1B, RETSAT, NCAPD2, PTPN13, ABCD3, SPATA25, SAMHD1, LBR, HCFC1, RNF187, UBE2A, GPR75, HMGCS2, SH2B3, SRRM1, MREG, ARID5B, HEMK1, RIPPLY1, EGR4, ZNF480, TMED2, EPN3, TP53INP1, STAT3,
KDM3B, HNRNPH2, NUDT21, GTSF1, NCAPD3, CNOT12, MLLT6, NRN1, EIF4B, RAB8A, EHF, MCCC2, ZNF574, AARD, SNORD65, YWHAQ, OR6K6, CCDC66, KRTAP19-6, KRT10, THBD, ADH5, CNOT11, SNORA19, THUMPD1,
TJP1, PITRM1, CGA, SLC22A24, LRRC27, MIR1468, FUBP3, RBL2, SCARNA9L, FASTKD1, MIR568, USP9Y, RPS6KB1, CHST2, FZD6, ZNF311, ASB14, PCTP, NUDT19, THOC6, RELCH, NEK10, GNG12, SLC5A5, CD164,
PYY, SLC4A2, TNFRSF8, PNMA1, MAP3K14, OXTR, ADAM9, ZNF862, OR4N2, MIR1276, TBC1D4, TBL1XR1, SUN1, SDC2, GSR, KRTAP21-2, MRPS27, CDC7, CELF6, YTHDC2, RANBP9, HSPH1, USP6NL, CCDC38, NPEPPS,
MORC1, SYT8, FIGNL1, RRM2, WNT6, PGM2, CFHR4, ODAD3, POLA1, DZANK1, MIR139, HSP90AB1, DNMT1, DESI2, CDK12, U2SURP, MIX23, DEFB126, DOCK1, FAM178B, CMTR2, CFAP70, TRUB1, GOLPH3, OSBPL10,
MIR889, PDZD8, SYCE1L, FLNA, TXNIP, BUB1B, REST, CCNF, SLC6A2, MEG9, LRRN1, GALNT10, FADS2, FGF11, GATAD2A, BANK1, ZNF195, C2CD2L, STT3A, ERCC6L, IVL, USP29, ABLIM2, HERC3, UGT3A1,
DDX21, ACTR5, G3BP1, PICALM, RNPEP, KPNA4, TXNRD1, DNAJC14, CDC42SE1, OACYLP, ZNF761, ANLN, PCGF5, SRSF1, POLR2B, SMS, PRDM13, INGX, TIGD3, U2AF2, LIMA1, UQCRBP1, HMGCS1, LCE1A, ATAD2,
SUPT16H, AP1G1, TOB1, BBS10, MTCH2, MEMO1, PLEKHH2, HLTF, FSTL1, KCTD3, VASH2, UGT2B28, DDI2, CDC73, GOLM2, DHX36, RB1, ST6GALNAC1, LIPH, ANKLE2, XRCC6P5, RDH10, PLEKHH1, COPG1, MIR940,
ZNF708, HTATSF1P2, MTREX, LRRC66, CYP51A1, SERPINB5, AASDHPPT, ELOVL6, MSL1, RIGI, ZNF707, YBX1, GALNT13, SNORA13, ADAM10, GEMIN5, HSFX1, KIAA1586, GAB3, COL4A2, CAPZA2, PWWP2A, PRSS16, CLINT1, IPPK,
HSPE1, WFIKKN2, PABPN1, FGF4, CLASP2, MAF1, MYBBP1A, TMEM119, DLAT, TRIM16L, SREK1IP1, DDIAS, USF1, SULT1C4, HNRNPA1P33, HMGB3, IRF2BPL, SMIM10, HES6, XRCC5, DHCR24, REEP3, LYSMD1, POLE3, TMEM92,
CHERP, DEK, WDR62, ILF3, TRAM2, TOP2B, NDC1, MAMSTR, PFAS, YOD1, TTTY12, CD1B, SOS1, LARS1, BTBD1
